Organism: Mus musculus
Source: Enrichr library RNAseq Automatic GEO Signatures Mouse
Set type: genes differentially expressed between conditions of a GEO RNA-seq study

Up-regulated or higher (250):
1810062G17Rik, 4930431P19Rik, 9330161L09Rik, A3galt2, A930033H14Rik, Adam33, Adamts1, Ahsg, AI837181, Amigo2, Angptl7, Ankrd63, Apol6, Aqp8, Arhgdig, Armcx5, Asb12, Atf3, Bex1, Bicc1, Bmx, Btf3-ps1, Btg2, C4b, C4bp-ps1,
Ca11, Cacna2d2, Camk2n1, Castor1, Cbarp, Cd14, Cd63, Cdkn1a, Cemip, Cfh, Chac1, Cilp2, Cirbp, Cited1, Clmp, Cntn2, Col23a1, Col7a1, Comp, Cpeb1, Crtc2, Cyp4b1, Cystm1, Dkk3, Dlg2,
Dpep1, Dpysl3, Dusp5, Efna5, Lbp, Enc1, Enpp2, Entrep1, Ephx1, Ereg, Errfi1, Erf, Etv5, Evi5, Eya2, Fam124a, Fam89b, Fbxl4, Fgfr2, Fgfrl1, Fosb, Foxc2, Fst, Fstl4, Ftl1,
Fxyd7, Fzd5, Fzd7, Gabrb3, Garnl3, Gas2l1, Gata6, Gcgr, Gdf6, Gdnf, Glrb, Gm11346, Gm14740, Gm15427, Gm16253, Gm20431, Gm21244, GM28285, Gm29394, Gpr156, Gpr27, Gpr39, Gria3, Grina, Gtf2b,
Hand2, Hapln1, Hdac6, Hif3a, Hpse, Hspa1b, Icosl, Id4, Igf2, Irs2, Jpt1, Jund, Kcnq2, Kif1a, Kif26b, Klf5, Krt18, Lgals3, Lgr4, Lrp8, Lta4h, Maml3, Map3k19, Mdfi, Meis2,
Mgp, Midn, Msto1, Muc5b, Mybphl, Nap1l5, Ndnf, Nfkbiz, Npas2, Npc2, Npr3, Nr4a1, Nr4a2, Nr6a1, Nrg1, Nrxn1, Nt5c2, Nt5e, Numbl, Otud1, Pam, Pappa, Parm1, Per1, Perp,
Phf13, Phlda1, Phlda3, Pip5k1a, Piwil2, Plagl1, Plvap, Popdc3, Potefam3a, Pp2d1, Ppia, Prkar1a, Prpf19, Psat1, Ptger4, Ptk2b, Ptpn14, Ptprn, Pxdc1, Qsox1, Rabgef1, Rasgef1a, Rasgef1b, Rassf8, Rbm3,
Rbm46, Reps1, Rest, Rhou, Rhox4a, Rhpn2, Ripor2, Rnf122, Rpl10, Rpp25, Rps3a2, Rps3a3, Rragd, Rtn4, Rtn4rl2, Sbk2, Scarf2, Scd4, Scn10a, Sdc4, Serpina3n, Sfrp5, Sgk1, Shisa4, Shroom2,
Slc15a4, Slc19a3, Slc20a2, Slc24a2, Slc2a3, Slc38a2, Slc3a2, Slc41a2, Slc66a3, Slc6a6, Slco2a1, Slit3, Smad6, Smap1, Sost, Sox17, Spaca6, Spon1, Spry1, Stk40, Sult5a1, Syn3, Synm, Tab2, Tceal7,
Tchh, Tgfb2, Thbs1, Tmem108, Tmem109, Tmem127, Tmem43, Tnni1, Tnpo2, Trnp1, Trpm7, Tubb2b, Ubxn10, Ugt1a6a, Unc13c, Upk1a, Usp22, Vat1, Vcam1, Vit, Vwf, Wbp2, Wfdc17, Wtip, Zbtb10

Down-regulated or lower (250):
Tmem273, Ccnb2, Cacna2d3, Apeh, Lrtm1, Serpinh1, Akr1b1, Spc24, Ahsa2, Plaat1, Aspm, Cpn2, GM10719, Cxadr, Gm28557, Zfp612, Ung, Limch1, Mpv17, Cabp1, Mapt, Mccc2, Depdc1a, P4ha2, Spop,
Smim26, Prkag3, Mrpl3, Lysmd4, Stmn2, P2ry1, Tfb1m, Lrba, Zfp955a, Efr3b, Kdr, Mme, Usp13, Gm12918, Rps3a1, Cxcr4, Itgb6, Mdh2, Aasdh, Capn3, Mipep, Dcaf12l1, Ntaq1, Snapc5, Fam161b,
Mmaa, Cars2, Cux2, Tmem42, Samd9l, Cdc7, Ivd, Ethe1, Crmp1, Hs3st1, Spring1, Zfp982, Ryr2, Emc2, Gpx8, Ndufaf3, Tatdn3, Mrpl50, Tgs1, Msra, Gm2974, Timmdc1, Il16, Mycn, Utp6,
9930111J21Rik1, Micos10, Aifm1, Ptprn2, Zfp84, Dnaja3, Mylk4, Scly, Tfam, Agl, St3gal3, Pold2, Mccc1, Ces1d, Gm6863, Cab39l, Fkbp4, Ccdc93, Gbp7, Cenpe, Aldh1l2, Sgcb, Fyco1, Mcm2, Mettl17,
Knstrn, Mre11a, Hrc, Agtpbp1, Ctla4, Dld, Gm9845, Polq, Scn4b, CN725425, Frmpd3, Lrat, Tmem186, Ankrd37, Mrps27, Fahd2a, Ptgr2, Me3, Atp1a2, Myo5c, Nap1l3, Itpkb, Mien1, Itga1, Psg19,
Fer1l5, Pcca, Tars2, Coa7, Sdha, Abcc4, Ttc21b, Dnajc15, Ckap2, Dlgap5, Pdp2, Cryba4, Rhbdl3, Ccdc159, Txn2, Coq10a, Opn4, Hspa4l, Ints10, AW209491, Mrpl39, Fam149b, Ciita, Mpnd, Kif21a,
Mto1, Stau2, Kif4, Ubac1, Riox2, Whrn, Tsc22d1, Fbxw7, Prdm1, Nmnat1, Mrps25, Lsm6, Cmas, Rabl6, Prlr, Cpap, Ybx2, Jmjd4, Foxo6, Stk16, Tuba8, Art1, Lypd8l, Ift81, Pmpca,
Mrps33, Rpl3l, Klk8, Speg, Arhgef19, Gbp2, Nuf2, Mettl16, Chid1, Uhrf1, Kntc1, Ankrd35, Zfp820, H2-M3, Zfp971, Extl1, Rnf123, Knl1, Ppp1r12b, Mthfd1, Gnpat, Togaram2, Fam162a, Endog, Josd2,
A930018M24Rik, Fam81a, Akap5, Tubd1, Mesd, Slc17a7, Dhodh, Mrpl36, Rom1, Ncbp2, Trdn, Mrpl21, Qng1, Fhl2, Sdr39u1, Ston2, Hk2, Dlst, Iftap, Zfp867, Mrrf, Drc8, Abca12, Metap1d, Apol10b,
Rassf9, Casp8, Top2a, Ift122, Map3k20, Plxnb1, Abhd6, Intu, Xirp2, Pik3c2g, Pard3b, Trip11, Dele1, Fam98a, Lmna, Rangrf, Cpsf3, H1f5, Mrpl12, Mrm3, Tnfaip8, GM10718, Cacna1s, Taf6, Wdr5b

Gene list: Control Lmna Heart Samples GSE110341 1
Study: GSE110341
